SMAP1
Homo sapiens, CM4AI KOLF21J CRISPRi Gene Perturbation Atlas, Harmonizome

Up-regulated genes (239):
MACIR, EML3, DLX4, RFPL2, IL22RA1, MAGEA4, ZC3H12C, SPRED3, PIWIL3, BEST2, NUDT18, GFI1B, CDK17, UBA7, SLC22A13, CDHR5, ASDURF, LURAP1L, XKR3, AOC2, RAB13, TMEM275, DMRTC1B, OLFM4, CYP2C8,
GNGT2, IGF2, CNMD, GSTA5, SPNS3, PEBP1, IRF8, TERF1, MRGPRX3, NET1, SETMAR, DBNL, SPDYE4, TRPC5OS, ADGRF4, TTLL9, HTR2A, COXFA4, C2orf72, FANCL, VWA3B, AMBP, DUXB, ITIH4, TGM4,
MMP28, SLC23A3, GDPD5, BTRC, P2RX6, MAGEA2B, NMUR2, AQP4, KCNJ4, CARD18, SARAF, GSG1L2, MND1, CSNK2A2IP, BNIP2, SDCBP2, MMRN1, POLD3, SIVA1, NPIPB9, SLC25A1, LOXHD1, CATSPERQ, CYP2A6, DPY19L1,
MEIKIN, DSC1, ADM5, PDE2A, MDFIC2, CCNO, IL1RAPL2, FMO2, NPIPA8, SEMA3G, PCDH19, CD24, NPIPB2, PHF24, FXYD2, ACOT4, KLRK1, NLRP2, CHD7, LTB4R2, GASK1B, GABRB1, MMP3, KLF1, BCL6,
ACSM1, OR2F1, MYL12A, SLC2A5, FAM86B2, OCRL, HEATR9, SERINC5, DDX53, CMTR2, CCL27, PTGFR, SPAAR, MYL10, TRIM74, CACYBP, STATH, PDZD9, EDN3, TEKT5, CD164L2, MYCL, CFAP276, C19orf67, CCL5,
FITM2, EVPLL, PRELP, COX6A2, NPIPA5, CD177, KRTCAP2, NHLRC2, ENDOV, RAB4A, CAMLG, H2AC19, ABCG8, ZGPAT, MOG, HNF1A, CCDC3, AKR1D1, GHRH, SLC22A10, MC5R, FAS, MSX1, ADGRF5, CHRM1,
NACA2, BCO1, PRMT2, ESM1, RAD9B, FAAH2, TMPRSS11D, CSMD3, MAP3K7, GPRC5A, STMND1, KLK7, TNR, DDT, CRH, NTF4, FGL2, TAL2, PNOC, SLC26A1, RPEL1, ZNF704, PCDHA2, TRIM77, CCT6B,
DUSP26, ICAM2, NOB1, LSM6, CRHR1, GARIN1A, SLC22A4, B4GALNT1, VWA3A, FOXG1, S100G, MGAM2, NPIPB15, PTPN22, COL6A3, GJB3, PGAM2, GLIS1, ALDH1A2, S100A11, GPAT2, EBF2, BTBD16, MUCL1, ARMC12,
C22orf42, CAPNS2, KCNE1, MSANTD5, TMEM192, SPDYE6, HRH1, FOXP3, PRDM16, LSM14A, FBXO39, ADRB3, KIF2B, LRFN2, RIMBP2, BCAP31, MANBAL, AP4B1, MYH1, OVOL1, KLHL34, MYOM3, GSR, LTBP2, FOXD4,
PRSS23, EPOP, TMEM191C, ETNK1, GPBAR1, EGFR, TMEM132D, DPP9, COX15, PRR15L, MARCOL, TNFSF15, CPT2, FNDC8
